# KRAP_Deficiency_GDS3527_566_mouse_Brown adipose tissues

Organism: Mus musculus (genes given as human orthologs)
Source: Harmonizome dataset GEO Signatures of Differentially Expressed Genes for Gene Perturbations
Set type: gene perturbation
Association: gene-gene associations by differential expression of gene A following perturbation of gene B
Measurement: gene expression by microarray

Increased expression (252):
CLCN7, PDE1B, MTFP1, AQP9, URB2, SGK2, INSYN2B, SMTNL1, DYNLT4, RCL1, AMZ1, GRM3, SFPQ, CCN6, FEZF1, CIB4, NINJ2, MATN1, ARHGAP33, ABCG5, SLC35D3, IL20RA, SCG3, COQ6, METAP2,
SUN3, SERPINB2, KCNG2, GTPBP4, PRSS54, CACNA2D3, UGT3A1, FBXL5, LOC102723475, IGSF5, GEMIN6, HTR7, G6PC2, SCUBE2, IRX1, MAOA, FOXM1, ANKS1B, SORCS1, PRSS35, ANKRD40, POM121L2, CYP2C18, DDX50, GPC2,
NDUFB5, MEGF8, NHLH2, GABRA5, PSMB3, FGF18, WDR55, SDHC, TNKS2, FAM131C, CTSK, SYT8, ATP5PO, HGS, WNT2, XIRP1, CTTNBP2NL, ATP5PF, LOC102723899, KCNU1, HSD17B2, TTR, COX5A, AGRP, LAMTOR2,
ALDOB, UCP2, RSPH9, ACOT1, CAPSL, FGF2, CPVL, SLC2A2, TMEM239, TMPRSS11E, TMED6, EIF5B, SYT11, UGT2A3, ASGR1, CCIN, DDAH1, NDC80, BFSP2, PSMB11, PAH, ADAT1, NSUN3, UPB1, FTMT,
FGF19, FNTA, RGN, SHPK, MYF5, S100A4, ESCO2, IGFBP2, MTX2, SLF1, TRPV6, TMEM82, FOLR1, GPR137B, FGA, CFAP299, SNX15, PHYH, IGFBP1, KHDRBS2, LEPROTL1, TRHDE, STAT4, CCHCR1, STYXL2,
SLFN12L, ITGA1, MRGPRG, PHF3, SLC66A1, URI1, GUCA2B, SLC10A2, HOXB1, NSMCE1, SPRR3, MNS1, SDHB, CNTNAP1, MRGPRX2, SCRN2, ITIH4, NKX1-2, GPX7, ANGPT4, RMI2, LAPTM4B, CCR10, TSPAN10, ATG9A,
EPHA6, RNH1, DDX4, TUBGCP2, GC, ELAC2, SCGB3A1, MSMB, KLK10, IFNAR1, CTDP1, SAXO4, POF1B, LTB4R, CD248, FGF8, AVPR1A, HAO2, MFSD2A, NHERF2, CCT2, NECAP1, MAX, ZNF169, CR2,
CYP4F8, MMP20, ADH4, CD209, FASTKD2, CFAP184, MINAR2, GDE1, LRATD1, OLFM4, BSPRY, CTLA4, ZKSCAN3, ACP1, CFAP221, GCM1, PSMD10, PKD2L1, EXOC4, SLC14A1, RTF1, AMBP, ADAD1, RNF41, ODAM,
AKR1C4, AKAP11, PDE6A, PRSS12, XKR5, PPM1J, CSTB, LYPLAL1, MEAK7, PELP1, ANGPTL7, FGB, TREX2, IRX3, GBX2, PABPC4, VPS16, CSF3, THUMPD3, PUS3, ADGRB3, REG1B, PAIP2B, CLNK, GJA8,
RPUSD1, CD244, CPT1C, MAGEB16, ZBTB1, CALHM2, TCEAL7, CCNO, LYG1, ATG5, VSTM2A, MAB21L1, SMUG1, TBX1, KAT14, GJB2, DCT, GLS2, ARHGEF10L, CTNNA2, ALB, SLITRK5, DNAH11, AIFM1, ZIC4,
RGS8, CST9L

Decreased expression (220):
ACSM1, AFAP1L2, AHRR, AP1S1, ARMCX6, ASB12, ATP6V0A2, BANF1, BET1, BEX4, BHLHE22, BICRA, BRIP1, CBLN4, CCDC175, CCDC25, CCK, CD2, CD5L, CDO1, CELF5, CENPE, CFHR1, CHMP2B, CHST6,
CIITA, CNOT8, COL9A2, COX10, COX6B1, CPA2, CRYL1, CST11, CXCL10, DGKK, DIO1, DNAAF6, DNAH6, DNMBP, EEF1D, EFCAB9, EMB, EMG1, FADS3, FAM221B, FAT2, FLAD1, FRA10AC1, FRMPD1, FRRS1L,
FSCN3, GABRQ, GAN, GCK, GIMAP8, GLRX2, GNL3, GOLGA4, GOSR1, GOSR2, GPATCH1, GPR37, GPRC5B, GRM8, GTF2IRD1, HESX1, HIGD2A, HKDC1, HNRNPF, HOXB5, HS3ST3A1, HSD17B4, HTR1D, HYDIN, IDO1,
IFNGR1, IL2, IL25, ITPRIP, ITPRIPL2, KCNE2, KCNE5, KCNH5, KCNQ3, KCTD18, KIAA0040, KIF6, KLK7, KLRG1, KRT25, KRT28, LAMC3, LARP4, LDHD, LEMD2, LEP, LEPROT, LRFN5, LUZP2, LY6G6C,
LY75, MAP1LC3B, MAP2K2, MAP3K11, MGAT2, MLLT11, MMP12, MMP13, MNX1, MORF4L2, MPPED1, MVP, NAAA, NEDD1, NFE2, NFIX, NIPBL, NKX6-2, NLGN2, NLGN3, NPAS2, NRL, NUP58, OPCML, OSGIN1,
PARP8, PEX19, PGAP1, PIGN, PKN1, PLA2G4F, PLBD2, POFUT2, PPP1CA, PPP1R2, PPP2CA, PPP2R1A, PRND, PRPF31, PSMF1, PSTPIP2, PTCD2, PTGDS, PTGES3, QRICH1, RALA, RBM41, RGS1, RGS13, RHOC,
RIOK1, RMDN2, RNF111, RNF14, RWDD2B, SATB1, SCAMP3, SELE, SELENOP, SEMA4C, SEPSECS, SERPINI2, SF3B1, SH3TC1, SKA3, SKAP2, SLC26A11, SLC30A8, SLC35F3, SLC38A6, SLC6A13, SLC6A7, SLIRP, SMCHD1, SMU1,
SNAPC3, SNX31, SOAT2, SOD2, SRP14, STAP1, STK32C, TCEA2, TECTA, TEK, TENT5B, TERT, TLCD3A, TLN1, TMEM140, TMEM17, TMPRSS11D, TMUB2, TNFRSF9, TNNI3K, TPH1, TPH2, TPP2, TRAPPC5, TREML2,
TRIL, TRIM59, TSACC, TTC16, TXN2, U2SURP, UCN, UPK3BL1, USP46, VPS26B, WDR37, WFS1, WIF1, XBP1, YIPF5, ZC4H2, ZER1, ZNF205, ZNF398, ZNF622

Study: GDS3527
Link: http://www.ncbi.nlm.nih.gov/geo/query/acc.cgi?acc=GDS3527
